Organism: Mus musculus
Source: Enrichr library HDSigDB Mouse 2021
Set type: gene signatures collected for Huntington's disease research
Resource: https://www.hdinhd.org/

Genes (76):
- Ubqlnl (ubiquilin-like)
- Spdl1 (spindle apparatus coiled-coil protein 1)
- Prr30 (proline rich 30)
- Depp1 (DEPP1 autophagy regulator)
- Aoah (acyloxyacyl hydrolase)
- Timd4 (T cell immunoglobulin and mucin domain containing 4)
- Dmbx1 (diencephalon/mesencephalon homeobox 1)
- Gucy1a2 (guanylate cyclase 1, soluble, alpha 2)
- Klkb1 (kallikrein B, plasma 1)
- Cxcl9 (C-X-C motif chemokine ligand 9)
- Gbx2 (gastrulation brain homeobox 2)
- H2ac23 (H2A clustered histone 23)
- Slc6a16 (solute carrier family 6, member 16)
- Nme8 (NME/NM23 family member 8)
- Osm (oncostatin M)
- Ska1 (spindle and kinetochore associated complex subunit 1)
- Trim31 (tripartite motif-containing 31)
- Tcfl5 (transcription factor-like 5 (basic helix-loop-helix))
- Odad2 (outer dynein arm docking complex subunit 2)
- Hmgb4 (high-mobility group box 4)
- Ticam2 (TIR domain containing adaptor molecule 2)
- Galntl5 (UDP-N-acetyl-alpha-D-galactosamine:polypeptide N-acetylgalactosaminyltransferase-like 5)
- Fbxo40 (F-box protein 40)
- Pla2g2d (phospholipase A2, group IID)
- Kctd16 (potassium channel tetramerisation domain containing 16)
- Abcb11 (ATP-binding cassette, sub-family B member 11)
- Qrfp (pyroglutamylated RFamide peptide)
- Rgs1 (regulator of G-protein signaling 1)
- Mns1 (meiosis-specific nuclear structural protein 1)
- Nags (N-acetylglutamate synthase)
- Glipr1l3 (GLI pathogenesis-related 1 like 3)
- Isx (intestine specific homeobox)
- Barhl1 (BarH like homeobox 1)
- Gast (gastrin)
- Trim69 (tripartite motif-containing 69)
- Bhmt1b (betaine--homocysteine S-methyltransferase 1B)
- Klrk1 (killer cell lectin-like receptor subfamily K, member 1)
- Muc2 (mucin 2)
- Hsd17b14 (hydroxysteroid (17-beta) dehydrogenase 14)
- Otoa (otoancorin)
- Hjv (hemojuvelin BMP co-receptor)
- Spata45 (spermatogenesis associated 45)
- Nox4 (NADPH oxidase 4)
- B3gnt5 (UDP-GlcNAc:betaGal beta-1,3-N-acetylglucosaminyltransferase 5)
- Hgd (homogentisate 1, 2-dioxygenase)
- Hao1 (hydroxyacid oxidase 1, liver)
- Cimip2c (ciliary microtubule inner protein 2C)
- Themis (thymocyte selection associated)
- Retnla (resistin like alpha)
- Cftr (CF transmembrane conductance regulator)
- Ribc2 (RIB43A domain with coiled-coils 2)
- Muc4 (mucin 4)
- Slc28a1 (solute carrier family 28 (sodium-coupled nucleoside transporter), member 1)
- Tmigd1 (transmembrane and immunoglobulin domain containing 1)
- Prlhr (prolactin releasing hormone receptor)
- Orc1 (origin recognition complex, subunit 1)
- Myl7 (myosin, light polypeptide 7, regulatory)
- Slc3a1 (solute carrier family 3, member 1)
- Nr0b1 (nuclear receptor subfamily 0, group B, member 1)
- Fam151a (family with sequence simliarity 151, member A)
- Majin (membrane anchored junction protein)
- Lrrc14b (leucine rich repeat containing 14B)
- Xkr4 (XK related 4)
- Clec4e (C-type lectin domain family 4, member e)
- Sln (sarcolipin)
- Tsga13 (testis specific gene A13)
- Tmem171 (transmembrane protein 171)
- Il1rn (interleukin 1 receptor antagonist)
- Trim63 (tripartite motif-containing 63)
- Fryl (FRY like transcription coactivator)
- Phox2a (paired-like homeobox 2a)
- Il22ra1 (interleukin 22 receptor, alpha 1)
- Kctd19 (potassium channel tetramerisation domain containing 19)
- Lnpep (leucyl/cystinyl aminopeptidase)
- Trac (T cell receptor alpha constant)
- Shcbp1 (Shc SH2-domain binding protein 1)

Gene list: Genes Up-Regulated By 3.2 Mg/Kg PDE10A Inhibitor In Cortex Of HdhQ175 Mice GSE89505
Study: GSE89505
